# Klf13 KO mouse GSE25502 sample 1821

Organism: Mus musculus
Source: Enrichr library Gene Perturbations from GEO
Set type: genes differentially expressed after knockdown, knockout, mutation or overexpression of the named gene
Resource: http://www.ncbi.nlm.nih.gov/geo/

Up-regulated or higher (347):
A530021J07Rik, Abcd2, Abhd14b, Abi3bp, Acads, Adck1, Adgra3, Adgrg1, Adgrg3, Adgrg7, Adgrl4, Adh1, Adss1, Agl, Akt3, Aldh6a1, Alox5ap, Alpl, Amy2a4, Amy2a5, Angpt1, Anxa1, Anxa2, Anxa3, Apoe,
Ar, Arhgap18, Arl11, Arl2bp, Armcx6, As3mt, Atat1, Atp1a1, Atp9a, Atrn, Basp1, BC005685, Bcat2, Bex6, Bhlhe40, Bkgd, Bpifc, Btbd3, Btbd9, Cpb1, Ccl5, Ccl9, Cd1d2, Cd200, Cd244a,
Cd34, Cd7, Cd74, Cd79b, Cd9, Cd93, Cel, Cers6, Chchd2l2, Cish, Clec12a, Clec5a, Cmtm3, Coro2b, Cpa1, Cpne4, Cpq, Cpt1a, Creld2, Crlf2, Csf1r, Csf2ra, Cst3, Ctrb1, Ctrl,
Ctsg, Cul7, Cxcr4, Cybb, Dach1, Dapl1, Dbp, Dclk2, Ddit4, Ddit4l, Derl3, Dhdh, Dhrs3, Dipk1b, Ear10, Ear12, Ear6, Ecm1, Eeig2, Lbp, Elane, Emp3, Ephb6, Ephx1, Epx,
Erg, Ergic1, F13a1, Fam170b, Fam234a, Fam43a, Fbxl19, Fcer1g, Fcgrt, Fgl2, Fimp1, Flt3, Flt3l, Fzd6, G730007D18Rik, Gabrr2, Gatm, Gcnt2, Gfi1, Ggt5, Gnaq, Gpr137b, Gpr68, Gpr83, Gprasp2,
Grhpr, Gria3, Grn, Gstm1, Gtf2ird1, Gucy1a1, Gucy1b1, H2-Ea, H2-Eb1, H2-M10.4, Hdc, Hipk2, Hp, Hpcal1, Hspa1b, Id2, Ifi44, Ifi44l, Ifna5, Ifngr2, Igfbp4, Igh-VX24, Ighg3, Ighm, Ighv1-26,
Ighv14-2, Ighv3-6, Igk-V1, Igk-V28, Igkc, Igkj1, Igkv1-117, Igkv1-135, Igkv10-96, Igkv4-55, Igkv4-68, Igkv4-80, Igkv4-91, Igkv5-43, Igkv6-15, Igkv6-20, Igkv6-23, Igkv8-19, Igkv8-30, Igkv9-120, Igsf6, Ikzf2, Il17rb, Il23r, Il5ra,
Irf8, Islr, Itga1, Itga2, Itga2b, Itga4, Itgae, Itgax, Itgb3, Jchain, Kit, Klri1, Ldaf1, Lgals1, Lhfpl3, LOC435333, LOC637260, Lrrc75b, Lrrk1, Ly6d, Ly86, Lysmd2, Lyz2, Man1c1, Mapkapk3,
Marcks, Mc5r, Mcpt8, Mdfic, Mef2c, Meis1, Mela, Met, Mir223, Mir375, Mmd, Mmp25, Mpeg1, Mpo, Mrto4, Ms4a3, Ms4a6c, Mtch1, Mtmr10, Mtss1, Muc13, Mvb12b, Mycn, Myo1e, Mzb1,
Nab2, Napsa, Naxe, Ncf1, Ndrg1, Nf1, Nfam1, Nmur1, Nnt, Nptx2, Nr4a1, Nrp1, Nt5e, Nucb1, Nynrin, Oas1a, Or6c8, Pafah1b3, Pbx1, Pdcd1, Pf4, Ggt1, Pik3c2b, Pak1, Plac8,
Plaur, Plcb4, Plce1, Plcg2, Plekho1, Plet1, Plppr3, Plxna3, Plxnb2, Pon3, Pop4, Ppbp, Ppic, Prg2, Prmt2, Prr5l, Prss34, Prss3b, Prtn3, Ptgfrn, Pygl, Qpct, Rab11fip1, Rab31, Rab44,
Ramp3, Rarg, Rasl11b, Rgs18, Rassf4, Rnase6, Rnf11, Rnf144a, Rnf144b, Rora, Rorc, S100a1, Sbpl, Sdc4, Septin11, Serpinb1a, Sh2b2, Sh2d5, Sirpa, Slc18a2, Slc22a3, Slc25a24, Slc35d3, Slc36a4, Slc7a8,
Snord35b, Snrpn, Xdh, Spi1, Spns3, St8sia6, Susd4, Sympk, Tanc2, Tceal1, Tcn2, Tdrd7, Tek, Tent5c, Themis2, Tifab, Timp2, Tmem176a, Tmem176b, Tmem98, Tmod1, Trgv1, Trgv2, Trgv4, Trgv6,
Trp53i11, Try10, Try5, Tsc22d3, Tspan2, Ttc3, Tuba8, Txndc5, Tyro3, Tyrobp, Unc93b1, Usp28, Vat1, Vav3, Vim, Vmn2r26, Wdfy2, Wdfy4, Wls, Ypel2, Zdhhc23, Zfp628

Down-regulated or lower (253):
1700006J14Rik, 1700031F05Rik, 1700109H08Rik, 2410002F23Rik, 9330175E14Rik, 9530009G21Rik, A130014H13Rik, A630001G21Rik, A930024E05Rik, Aasdh, AB010352, Abcb1a, Abhd18, Abhd6, Actr6, Adamts6, Adat1, Aldh1a7, Anapc15, Apbb3, Apol7b, App, Arhgap19, Arl5c, Arrdc3,
Atg16l2, B230325K18Rik, BC021614, BC094916, Bdh1, Bloc1s3, Bpgm, C330018D20Rik, Ca12, Ccnb1ip1, Ccr5, Cd28, Cd69, Cd86, Cfap418, Chil5, Chmp1b, Chsy1, Cldnd2, Cln3, Clybl, Col6a4, Cripto, Crtam, Cxcr3,
Cxcr5, Cyria, D130062J21Rik, Dclre1c, Dimt1, Dkkl1, Dnajc15, Dock9, Dpp7, Dus4l, Dusp6, Ehd3, Ehhadh, Eid3, Eml5, Eomes, Epsti1, Errfi1, F8a, Fam169b, Fam209, Fan1, Fas, Fuz, G0s2,
Galnt9, Gas2, Gbp5, Gdap10, Gdpd1, Cycs, Gm8221, Gpr155, Gpr174, Gpr18, Gpr183, Gramd2b, Gsta4, Gstk1, Gtf2a2, Gtf3c2, Guca2a, Gzmb, H2-Ob, Habp4, Haspin, Herc3, Hirip3, Hivep2, Hsd11b1,
Htatip2, Idi1, Ifi208, Ifit2, Ifit3, Il10ra, Inpp1, Irf3, Kcnc1, Kctd6, Kin, Klf13, Lage3, Lats2, Ldha, Ldlr, Lipo1, LOC269472, Lpxn, Lyst, Mad2l1bp, Mafk, Mapk11, Mcpt1, Mfap1b,
Micu3, Mir142, Mir17, Mir17hg, Mir18, Mir19a, Mir19b-1, Mir20a, Mir677, Mirt1, Mks1, Mpp7, Ms4a4c, Msl3l2, Mtrf1, Mx2, Mylpf, Ndufaf6, Neurl3, Nkg7, Nol10, Nrarp, Nsg2, Nt5c, Odf2l,
Olfml3, Olig3, Or2ak5, Or5b109, Ovgp1, Pcgf1, Pde2a, Peak1, Pgap6, Pgpep1l, Phxr4, Polg2, Ppm1j, Prkar2a, Pvr, Radx, Ranbp10, Rcn3, Rgmb, Rida, Rnf157, Rnf32, Rpl22l1, Rpp40, Rps11,
Rpusd3, Rras, Rsl1, Samd3, Sars2, Selenos, Sema4f, Serpinb6b, Sgcb, Sgk1, Siah1a, Sidt1, Slc16a5, Slc25a27, Slc25a33, Slc25a53, Slc28a2, Slc9a9, Slf1, Snhg17, Snhg5, Snora16a, Snora19, Snora21, Snora28,
Snora2b, Snora33, Snora41, Snora44, Snora69, Snord1b, Snord22, Snord33, Snord38a, Snord42b, Snord53, Snord58b, Snord7, Snord73b, Snord85, Snord87, Snord95, Snrpa1, Sp140, Spo11, Stx1a, Syt11, Taf1d, Tars3, Tasp1,
Tbc1d1, Tbc1d30, Tbrg3, Tcra-V22.1, Tex9, Tfpi, Tgif1, Tlcd4, Tmem219, Tnfsf8, Tpmt, Traf1, Trmu, Tspan9, Tyw2, Ublcp1, Ust, Vipr1, Vps45, Xlr4c, Zfp119b, Zfp27, Zfp759, Zfp764l1, Zfp825,
Zfp931, Zscan12, Zswim7

Study: GSE25502
